Gene set: Bimiralisib_SW 1271
Species: Homo sapiens
Database: Harmonizome dataset Tahoe Therapeutics Tahoe 100M Perturbation Atlas
Description: Bimiralisib perturbation in SW 1271 cell line (Tahoe Therapeutics)
Set type: drug perturbation
Association: gene-drug perturbation associations by differential expression of gene following drug perturbation
Measurement: gene expression by RNA-seq

Increased expression (100):
- SEMA3C (semaphorin 3C)
- SQSTM1 (sequestosome 1)
- IGFBP3 (insulin like growth factor binding protein 3)
- SOD2 (superoxide dismutase 2)
- HSP90AA1 (heat shock protein 90 alpha family class A member 1)
- IFIT2 (interferon induced protein with tetratricopeptide repeats 2)
- PHLDB2 (pleckstrin homology like domain family B member 2)
- IMMP2L (inner mitochondrial membrane peptidase subunit 2)
- CLIP1 (CAP-Gly domain containing linker protein 1)
- BCAS3 (BCAS3 microtubule associated cell migration factor)
- MBNL2 (muscleblind like splicing regulator 2)
- VMP1 (vacuole membrane protein 1)
- WWOX (WW domain containing oxidoreductase)
- IFIT3 (interferon induced protein with tetratricopeptide repeats 3)
- TXNIP (thioredoxin interacting protein)
- TXNRD1 (thioredoxin reductase 1)
- ERC1 (ELKS/RAB6-interacting/CAST family member 1)
- UMAD1 (UBAP1-MVB12-associated (UMA) domain containing 1)
- CENPP (centromere protein P)
- TENM2 (teneurin transmembrane protein 2)
- RHOBTB3 (Rho related BTB domain containing 3)
- NTN4 (netrin 4)
- GOLGB1 (golgin B1)
- FOXP1 (forkhead box P1)
- RAB31 (RAB31, member RAS oncogene family)
- SIK2 (salt inducible kinase 2)
- NBEA (neurobeachin)
- SCAPER (S-phase cyclin A associated protein in the ER)
- ARL15 (ARF like GTPase 15)
- NFE2L2 (NFE2 like bZIP transcription factor 2)
- MAP3K20 (mitogen-activated protein kinase kinase kinase 20)
- GALNT2 (polypeptide N-acetylgalactosaminyltransferase 2)
- UBE2H (ubiquitin conjugating enzyme E2 H)
- BRD2 (bromodomain containing 2)
- PHF3 (PHD finger protein 3)
- ISG15 (ISG15 ubiquitin like modifier)
- AEBP2 (AE binding protein 2)
- HERC4 (HECT and RLD domain containing E3 ubiquitin protein ligase 4)
- RPS12 (ribosomal protein S12)
- DPYD (dihydropyrimidine dehydrogenase)
- DST (dystonin)
- MED13L (mediator complex subunit 13L)
- DYNC2H1 (dynein cytoplasmic 2 heavy chain 1)
- SAMD4A (sterile alpha motif domain containing 4A)
- CRIM1 (cysteine rich transmembrane BMP regulator 1)
- IGF1R (insulin like growth factor 1 receptor)
- RSRC1 (arginine and serine rich coiled-coil 1)
- ARID5B (AT-rich interaction domain 5B)
- N4BP2L2 (NEDD4 binding protein 2 like 2)
- NSMCE2 (NSE2 SUMO ligase component of SMC5/6 complex)
- TLE4 (TLE family member 4, transcriptional corepressor)
- BAZ2B (bromodomain adjacent to zinc finger domain 2B)
- DAAM1 (dishevelled associated activator of morphogenesis 1)
- BBS9 (Bardet-Biedl syndrome 9)
- GBP2 (guanylate binding protein 2)
- SLC39A8 (solute carrier family 39 member 8)
- ATRX (ATRX chromatin remodeler)
- TOR1AIP2 (torsin 1A interacting protein 2)
- MED13 (mediator complex subunit 13)
- WDR70 (WD repeat domain 70)
- RPS25 (ribosomal protein S25)
- RPS3 (ribosomal protein S3)
- CREBBP (CREB binding lysine acetyltransferase)
- EEA1 (early endosome antigen 1)
- PCLO (piccolo presynaptic cytomatrix protein)
- ZSWIM6 (zinc finger SWIM-type containing 6)
- ACYP2 (acylphosphatase 2)
- DENND5B (DENN domain containing 5B)
- FTL (ferritin light chain)
- FBXL17 (F-box and leucine rich repeat protein 17)
- GLCCI1 (glucocorticoid induced 1)
- ABTB2 (ankyrin repeat and BTB domain containing 2)
- NIPBL (NIPBL cohesin loading factor)
- INTS6 (integrator complex subunit 6)
- B2M (beta-2-microglobulin)
- CUX1 (cut like homeobox 1)
- ZC3H12B (zinc finger CCCH-type containing 12B)
- MBD5 (methyl-CpG binding domain protein 5)
- SPAG16 (sperm associated antigen 16)
- RABGAP1 (RAB GTPase activating protein 1)
- MMP16 (matrix metallopeptidase 16)
- SMYD3 (SET and MYND domain containing 3)
- UBR2 (ubiquitin protein ligase E3 component n-recognin 2)
- AHNAK2 (AHNAK nucleoprotein 2)
- EIF5 (eukaryotic translation initiation factor 5)
- EEF2 (eukaryotic translation elongation factor 2)
- FNIP1 (folliculin interacting protein 1)
- BPTF (bromodomain PHD finger transcription factor)
- LMO7 (LIM domain 7)
- SYNE2 (spectrin repeat containing nuclear envelope protein 2)
- CD55 (CD55 molecule (Cromer blood group))
- RPL36 (ribosomal protein L36)
- STAT5B (signal transducer and activator of transcription 5B)
- ATXN7L1 (ataxin 7 like 1)
- MSI2 (musashi RNA binding protein 2)
- HERC1 (HECT and RLD domain containing E3 ubiquitin protein ligase family member 1)
- GOLM2 (golgi membrane protein 2)
- FLCN (folliculin)
- GBE1 (1,4-alpha-glucan branching enzyme 1)
- STXBP5 (syntaxin binding protein 5)

Decreased expression (100):
FNDC3B, VIM, HMGA2, MACF1, TMSB10, GAPDH, PITPNC1, FLNB, ITGA2, NT5E, FMNL2, KCNMA1, ANGPTL4, ERO1A, THSD4, CAPRIN2, UACA, HSP90B1, NDRG1, ERRFI1, PTMA, SEMA4B, DNER, PKM, TM4SF1,
ASPH, MT2A, PALM2AKAP2, AGAP1, PPFIBP1, PBX3, SNX14, ESYT2, SEMA3A, MYO9B, MSN, HILPDA, CD44, ERC2, MCTP1, TBC1D8, DTNA, NAV2, EGR1, AKAP12, SETD5, MAP1B, IL1RAP, MAPKAP1, NPAS2,
HSPA5, ACTN1, PHLDA1, PYGL, SIPA1L3, CNOT2, NIBAN2, TAS2R14, IGF2BP3, IQGAP1, TANC2, BHLHE40, NEDD4, SLC2A3, BIRC6, LOC112694756, SERPINE2, SPAG9, PTK2, SERPINE1, BIRC3, PDGFA, ZCCHC7, MCL1, NGLY1,
RGS17, POTEF, ITGB5, ACER3, PLOD2, MARK3, GLS2, SASH1, PTPN12, FMN1, CDH4, CALU, NKTR, NHSL1, ANKRD37, IER3, ADM, RBPJ, SPATS2L, PARD3, ATXN1, PFN1, KIAA1671, IARS1, SEC24A
